CPC020 PC3 6H-BRD-K34332553-10.0
Homo sapiens, Enrichr library LINCS L1000 Chem Pert

Set type: genes differentially expressed after treatment with a drug or compound
Resource: https://clue.io/

Up-regulated or higher (23):
JUN, OAT, C11orf71, EDA, ATP6V0A1, AGPAT2, BHLHE40, NPM1, CYP2R1, MELK, PDIA5, H2BC8, NOSIP, PRCP, ITCH, CBLL1, TCP11L1, APOE, CALHM2, CCDC59, DNAH3, PTGES, ULK2

Down-regulated or lower (28):
- CHD7 (chromodomain helicase DNA binding protein 7)
- CACNB1 (calcium voltage-gated channel auxiliary subunit beta 1)
- CYP2A7P1 (cytochrome P450 family 2 subfamily A member 7 pseudogene 1)
- AQP1 (aquaporin 1 (Colton blood group))
- PRX (periaxin)
- PAFAH1B3 (platelet activating factor acetylhydrolase 1b catalytic subunit 3)
- ZNHIT6 (zinc finger HIT-type containing 6)
- IFNA2 (interferon alpha 2)
- ZNF783 (zinc finger protein 783)
- AHNAK (AHNAK nucleoprotein)
- PLP1 (proteolipid protein 1)
- ATRX (ATRX chromatin remodeler)
- OR2W1 (olfactory receptor family 2 subfamily W member 1)
- GRK3 (G protein-coupled receptor kinase 3)
- ZNHIT2 (zinc finger HIT-type containing 2)
- ZNF79 (zinc finger protein 79)
- ARID5B (AT-rich interaction domain 5B)
- TXN (thioredoxin)
- CLDN7 (claudin 7)
- GIT2 (GIT ArfGAP 2)
- ATXN7L1 (ataxin 7 like 1)
- CALM1 (calmodulin 1)
- CACNA1I (calcium voltage-gated channel subunit alpha1 I)
- CTNNA1 (catenin alpha 1)
- BDH2 (3-hydroxybutyrate dehydrogenase 2)
- CCDC25 (coiled-coil domain containing 25)
- OPLAH (5-oxoprolinase, ATP-hydrolysing)
- PLS3 (plastin 3)
